# LJP006 HCC515 24H-GDC-0941-3.33

Organism: Homo sapiens
Source: Enrichr library LINCS L1000 Chem Pert
Set type: genes differentially expressed after treatment with a drug or compound
Resource: https://clue.io/

Up-regulated or higher (76):
- AMDHD2 (amidohydrolase domain containing 2)
- ARMCX1 (armadillo repeat containing X-linked 1)
- ATP2A3 (ATPase sarcoplasmic/endoplasmic reticulum Ca2+ transporting 3)
- BEX4 (brain expressed X-linked 4)
- C1QB (complement C1q B chain)
- C1RL (complement C1r subcomponent like)
- CA12 (carbonic anhydrase 12)
- CAPN1 (calpain 1)
- CCNG2 (cyclin G2)
- CCP110 (centriolar coiled-coil protein 110)
- CD163 (CD163 molecule)
- CFB (complement factor B)
- CHI3L1 (chitinase 3 like 1)
- COQ8A (coenzyme Q8A)
- CRABP2 (cellular retinoic acid binding protein 2)
- CRIP1 (cysteine rich protein 1)
- CRISP3 (cysteine rich secretory protein 3)
- CXCR4 (C-X-C motif chemokine receptor 4)
- DAPK1 (death associated protein kinase 1)
- DHCR24 (24-dehydrocholesterol reductase)
- EMP2 (epithelial membrane protein 2)
- GAS6 (growth arrest specific 6)
- GATAD1 (GATA zinc finger domain containing 1)
- GDE1 (glycerophosphodiester phosphodiesterase 1)
- GLUL (glutamate-ammonia ligase)
- GPX4 (glutathione peroxidase 4)
- GRN (granulin precursor)
- H2BC21 (H2B clustered histone 21)
- HMGCS1 (3-hydroxy-3-methylglutaryl-CoA synthase 1)
- HMOX1 (heme oxygenase 1)
- IFI6 (interferon alpha inducible protein 6)
- IGKV1-5 (immunoglobulin kappa variable 1-5)
- IGKV4-1 (immunoglobulin kappa variable 4-1)
- LAMP2 (lysosome associated membrane protein 2)
- LDLR (low density lipoprotein receptor)
- LDOC1 (LDOC1 regulator of NFKB signaling)
- MAGED2 (MAGE family member D2)
- MSMO1 (methylsterol monooxygenase 1)
- MUC1 (mucin 1, cell surface associated)
- NEAT1 (nuclear paraspeckle assembly transcript 1)
- NFE2L1 (NFE2 like bZIP transcription factor 1)
- NPIPA1 (nuclear pore complex interacting protein family member A1)
- NUPR1 (nuclear protein 1, transcriptional regulator)
- ORAI3 (ORAI calcium release-activated calcium modulator 3)
- OSBPL1A (oxysterol binding protein like 1A)
- PAN2 (poly(A) specific ribonuclease subunit PAN2)
- PDCD4 (programmed cell death 4)
- PDZK1IP1 (PDZK1 interacting protein 1)
- PYCARD (PYD and CARD domain containing)
- RETREG1 (reticulophagy regulator 1)
- RGS1 (regulator of G protein signaling 1)
- RNASE1 (ribonuclease A family member 1, pancreatic)
- RSRP1 (arginine and serine rich protein 1)
- S100A14 (S100 calcium binding protein A14)
- SAT1 (spermidine/spermine N1-acetyltransferase 1)
- SCD (stearoyl-CoA desaturase)
- SCNN1A (sodium channel epithelial 1 subunit alpha)
- SERINC3 (serine incorporator 3)
- SLC1A1 (solute carrier family 1 member 1)
- SPINT1 (serine peptidase inhibitor, Kunitz type 1)
- SPINT2 (serine peptidase inhibitor, Kunitz type 2)
- SRSF5 (serine and arginine rich splicing factor 5)
- SST (somatostatin)
- SULT1A1 (sulfotransferase family 1A member 1)
- TCTA (T cell leukemia translocation altered)
- TFPI (tissue factor pathway inhibitor)
- TMT1A (thiol methyltransferase 1A)
- TNFAIP2 (TNF alpha induced protein 2)
- TNFSF13 (TNF superfamily member 13)
- TPP1 (tripeptidyl peptidase 1)
- TSC22D3 (TSC22 domain family member 3)
- TSPAN31 (tetraspanin 31)
- TXNIP (thioredoxin interacting protein)
- UGDH (UDP-glucose 6-dehydrogenase)
- VCAM1 (vascular cell adhesion molecule 1)
- ZNF91 (zinc finger protein 91)

Down-regulated or lower (65):
AKAP12, ANP32E, ASF1B, ATG3, BAG2, BARD1, BLM, BOP1, BUB1, CCL2, CCNE2, CDC20, CDC25A, CDC6, CENPU, CEP55, CTPS1, CXCL1, CXCL14, DTL, DUSP2, EED, EZH2, F3, FANCI,
FEN1, FOSL1, GEM, GINS1, GINS2, HOPX, IGFBP3, ITM2A, KLF4, MCM10, MCM3, MCM4, MCM6, MELK, MYBL2, NOLC1, NUP85, ODC1, POP7, PRKACB, PRPF4, PSPH, PTGDS, RAD51, RFC2,
RFC3, RFC5, RRM2, RUBCNL, S100A2, SLC43A3, SMC2, SYNM, TCFL5, TIAM1, TIMELESS, TNC, TRIP13, UCHL5, VRK1
